Set: H2BC13
Species: Homo sapiens
Database: Harmonizome dataset CM4AI KOLF21J CRISPRi Gene Perturbation Atlas
Description: H2B clustered histone 13 (NCBI Entrez Gene Database, 8340)
Set type: gene perturbation
Association: gene-gene perturbation associations by differential expression of gene A following perturbation of gene B
Measurement: gene expression by RNA-seq

Increased expression (228):
PLVAP, NPSR1, CEP295NL, OPRL1, NEU3, GRIA2, DIRAS2, NUGGC, PBOV1, RFPL2, GJB4, PDZD9, LY86, RASL10A, ASB15, MS4A4A, RXFP1, KLRK1, SPAM1, TMEM176B, PCDHB8, ASMT, PTGFR, NOTUM, RPEL1,
SLC22A9, TDO2, GAD2, NWD2, FAM9C, KIAA1755, DDX53, RNASE6, ZAP70, PTGS2, C3orf22, OCM2, F2, TCP11, GMNC, SHE, CES5A, LBX2, DIO1, PCDHGA12, MEP1A, CATSPERH, PLPP4, FAM240B, PHF24,
GNGT2, SPATS1, HAO2, RAG1, ROPN1B, OPRM1, RNF227, EZHIP, SPMIP1, SPATA31H1, SPEGNB, REELD1, NOTCH2NLB, PRRT1B, CTXND1, C20orf204, SMIM43, GPX5, CEACAM8, SMLR1, ZIC4, NPIPB9, CATSPER3, ANXA13, OR8D4,
OR6C2, MAGEB3, CLDN2, MAP1LC3C, SLAMF6, C1QL3, ARMCX5-GPRASP2, ZNF705D, DYNLRB2, CLEC6A, LTK, IL16, GDF9, CDKN2A, GJD2, OASL, CHTF8, OR3A1, WFDC6, F2RL2, SPINK9, NPBWR1, C22orf42, PCDHGA8, P2RY13,
PCDH12, SLC7A9, SCML4, DUOX2, PMP2, IL17REL, ZNF132, MAMLD1, LCNL1, KCNS1, BTNL2, HHLA2, CYP26B1, FIMP1, SLA, TYR, ERVV-2, LRRN4, TEX26, EVI2A, GOLGA8J, GOLGA8H, ORM1, MYH7B, PRSS37,
CHRNA2, BSPH1, FOXS1, NT5DC4, SIGLEC15, CDH17, CRHBP, DLX2, OR52N2, CLEC2B, CHIA, TMEM86A, LAMP5, KCNJ15, SPINT4, NPAS4, NLRP5, NUTM2B, DCAF8L2, FCN1, R3HDML, TGM2, TEX38, LPAR5, JHY,
SLC13A5, ZNF581, GOT1, GLI4, EIF3F, RIC8A, SOX2, PHF20, SULT2A1, KCNJ2, PDE8B, RP1L1, TMEM79, CSNK1G2, HHLA1, SMYD3, PKN2, RLN2, RNF169, LY6E, BBX, HFE, ZNF19, ANKRD37, PIPOX,
DACH2, BTF3, PLCZ1, ZDHHC11B, SLC8A3, ICAM5, GABRB3, CRYGN, MINDY4B, NUDT21, MRPS12, ZC3H7A, GSTZ1, NT5E, SMIM36, BTG1, RAB11FIP2, ISLR2, SLC4A3, MPI, RGS6, ZNF79, ZDHHC18, TXNDC16, AFF2,
OSBP, ZFPM1, ARHGEF16, RELL1, NARS2, GABPA, COL13A1, CCNT2, MRPL39, HNRNPK, TEX15, CNTNAP3B, ATG4D, AP2A1, INTS14, FOCAD, LDLR, TBCK, LUZP1, WDPCP, UFC1, PIK3C2A, RUNDC1, IFT22, SPIRE1,
ZNF66, PSMD12, CDC73

Decreased expression (134):
WFDC10A TNFRSF9 IRF2-DT KCNRG FAM86B2 MSC TMEM100 CCNB3 OR2B6 PRDM16 TP53TG5 GALNT15 AGBL1 C16orf54 LRRTM2 PRSS22 FGF9 SGCG RAMP1 ALOX12 SCGN NAPSA ALG10B GDF6 MROH5
ROPN1L PSPN ERVW-1 TENT5C SMIM45 CACNG2 CASP10 FER1L6 LOX LBHD1 IZUMO1 DAO AGT COL6A6 TMEM233 CSP2 TMED6 ANKRD61 BEAN1 ENTPD3 IGFBP7 MR1 ANKRD65 MESP1 MYADML2
GPR18 AMN FAM209A GPRC6A TMIGD2 SCNN1B NPFFR1 KLK5 CENPF NPHS1 SLC6A16 CCL28 JUNB TIMELESS FBXO27 IDH3A NGF SCN4B ZNF334 AMZ2 WARS1 NAA50 TMEM98 RFC4 OXSR1
POGLUT1 TMEM9B CLTA TMEM132B JAG2 GRHL3 PSD4 PRSS27 CACNA1A SPATA16 NLRP1 ATP2C1 ELP4 TICAM1 EZH2 MTPAP PRKDC SAMD14 GIT1 MAN2B1 CNTLN RPL27 ARRDC2 CDH15 UNC5CL
SYNE2 COA1 CORO2B RNF128 FADS2 RNASEK WASHC2A ZNF777 PIGBOS1 HTR1A FAM241A SINHCAF PCDHB2 SLC16A12 SHPK H2AC6 CNBP LOC102723564 PIGU ZNF805 SELENOK GPHRA HCFC1 WNT5B IER3
DTWD2 NDST1 FAM194C SACK1D PRR14 PSMC2 PAPPA HDDC3 MAML2
